Set: resveratrol DB02709 mouse GSE11291 sample 3503
Species: Mus musculus
Database: Enrichr library Drug Perturbations from GEO
Study: GSE11291
Set type: genes differentially expressed after treatment with a drug or compound
Resource: http://www.ncbi.nlm.nih.gov/geo/

Up-regulated or higher (297):
Ndufb6, Coa3, Rpl4, Fhl2, Gm10269, Tuba1b, Apoo, Tomm5, Rab18, Nppa, Bdh1, Mcts1, Ldha, Atp5pb, Cyb5a, Fabp4, Neat1, Snx3, Tmem126a, Uqcrfs1, Prdx2, Rgcc, Ndufa13, Hopx, Timp3,
Tcp11l2, Cav1, Hbb-b1, Eef1b2, Serping1, Alkbh7, Dcn, Eno3, Lamtor3, Laptm4a, Pln, Akr1a1, Thrsp, Mrpl39, Degs1, Psmb2, Herpud1, Grpel1, Rpl7, Mrpl16, Lsm3, Nexn, Lyz1, Uqcrh, Mgp,
Mup7, Psenen, Arf1, Psmd14, Rpl22l1, Hba-a2, Myl9, Dpt, Snrpd2, Pcna, Rpl15, Ogn, Pcolce, Rnase4, Rps15a, Dhrs7c, Hacd1, Romo1, Mylk4, H2bc4, Hnrnpk, Fabp5, Htra1, Cox5a, Ly6a,
Ndufb3, Tcap, Ndufa9, Gm12481, Emcn, Sumo1, Dynlrb1, Akr1b1, Slc25a11, H3f3a, Slc25a5, Atp5mf, Dek, Glul, H3f3b, Crip1, Gm13430, Lyz2, Ndufs1, LOC100504949, Lgals1, C1qbp, Serinc1, Acat1, Map1lc3b,
H2az1, Nfu1, Ankrd1, Grb14, Sh3bgr, Isca1, Cytl1, Prdx1, Psme1, Srsf5, Atp1b3, Gm5805, Rpl31-ps17, Pdha1, Dld, Igkj1, Vdac2, Ubb-ps, Alas2, Gja1, Ndufa11, Pdlim5, Gmnn, Rarres2, Cycs,
Rp9, Prnp, Ccn2, Trim63, Srp14, Clu, Nfkbia, Mrps23, Sesn1, Ugp2, Calm2, Tkt, Mlf1, Dstn, Rps23, Pgk1, Timm23, Ccng1, Idh3a, Ctsb, Pkig, Art1, Chchd2, Ifi205, Micos13,
Ctnnb1, Mtx2, Oaz1-ps, Uqcr10, Erh, Ndufb8, Mtfp1, Ucp1, Cox7a1, Rps14, Ifi27l2a, Acyp2, Vdac3, Atp5mc1, Lum, Myl4, Tecrl, Acta2, Selenof, Coxfa4, Sln, B2m, Rps5, Psma2, Hccs,
Hspd1, Tuba4a, Rpl34, Pdhb, Cisd1, Ghitm, Cdc42, Oat, Cox7c, H2bc13, Aurkaip1, LOC100503055, Sparcl1, Glrx5, Myl6, Sumo2, Mrpl42, Adss1, Atp6v1f, Sdhd, Rps7, Tmem70, Nudt4, Rpl35a, Eef1a1,
Ckmt2, Sdhaf4, Gm5526, Mrps6, Gpx1, Ank, Psmb4, Snrpb, Srgn, Vps35, Etfa, Ndufaf1, Cep20, Gm6402, Mat2b, Ly6c1, Ran, Pin1, Mff, Pim3, Hbb-b2, Timm17a, Lamtor1, Mrps33, Rpl17-ps9,
Smpx, Alas1, Scp2, Gm4076, Mt2, Hspe1, Mpc1, Vim, Oaz1, Cox7a2, Rpl12, Sdhb, Rpl13, Rpl10a, Arpc3, LOC100503721, Dbp, Rps2, Trappc2l, Lmod2, Tax1bp3, Adipoq, Ppia, GM3601, Rpl31-ps12,
Rpl35, Mmadhc, Casq2, Fhl1, Rpl26, Polr2g, Hint1, Mt1, Mdh1, Echs1, Acta1, Hamp, Cyc1, Itgb1bp2, Fasn, Nedd8, Myl1, Ndufs5, Got1, Apoe, Scd1, Gm8225, Rpl9, Postn, Immp1l,
Myl7, Txnip, Mlip, Rpl3, Mybphl, Pam, Tmsb4x, Depp1, Morf4l2, Cpe, Sgk1, Tomm20, Rps3a1, Ndufc2, LOC630855, Ndufb10, Rpl6, Srp19, Ptgds, Rpl7a, Ctla2a, Dynlt1a

Down-regulated or lower (303):
Gm12191, Vegfb, Inpp5a, Rps11, Rps18-ps6, Atp5f1e, Ckm, Actn2, Ivns1abp, Rpl21, Phb2, Rplp0, Ptges3, Acaa2, Sec61g, Hspb1, Aldoa, Fndc5, Slc4a3, Retreg1, Saraf, Psmc3, Fah, Rps24, Rpl23a,
Tns1, Cpt1b, BC094435, Atp5f1d, Myom1, Sgta, 2310022B05Rik, Hk1, GM19558, Ptp4a3, Jup, Ubl7, Rps26, Rps10, Pnpla2, Decr1, Tomm6, Vdac1, Got2, Rab1b, Dmpk, Dsp, Serpinh1, Eif4g1, Ndrg2,
Plin3, Gsta4, Arhgdia, Tgm2, Ftl1, Mypn, Gstm1, Rpl41, Myh7, Ywhae, Slc25a39, Tpi1, Eef1a2, Actb, Rab11fip5, Cat, Fabp3, Bcam, Acacb, Fam174b, Pdcd5, Smyd2, Ldhb, Gbp10, Malat1,
Myh14, Psmd3, Lbh, Cox8b, Slc25a34, Myl12a, Bnip3, Mapkapk2, Des, Acadvl, Fxyd1, Vcp, Ybx3, Unc45b, Atp6v0c, Picalm, Fitm2, Ndufv1, Edf1, Bag6, Hhatl, Mfn2, Samm50, Nfe2l1, Snta1,
Corin, Adcy6, Ndufs2, Comt, Uqcrb, Rhob, Egln3, Selenbp1, Atp1a1, Acot1, Bltp2, Prpf19, Map7d1, Map1lc3a, Vldlr, Myadm, Tle5, Idh2, Hadha, Cct7, Macrod1, Rpl18a, Pygm, Gm3150, Ogdh,
Plec, Eef2, Sh3glb1, Csde1, Psap, Mtch1, Nrap, Carm1, Aqp1, Gm13363, Tmem205, Obscn, 1110002E22Rik, Gnai2, Pkm, Tnnc1, Cdh2, Cox6a2, Gdi2, R3hdm2, Rps29, Ctsd, Trim54, Nudt8, Rbm38, GM2818,
Wbp2, Eif1, Tmbim6, Gpi1, Ephx2, Prkaca, Phpt1, Calr, Cs, Drap1, Gpx4, Sqstm1, Rpl38, Atg9a, Jph2, Paip2, Gabarap, Csrp3, Hsp90aa1, Ldb3, E430024C06RIK, Ak1, LOC100505088, Pabpc4, Popdc2,
G0s2, Ndufa6, Ndufa8, Ywhaz, Syngr2, Igtp, Gpc1, Ech1, Myl3, Crip2, Naxe, Eif5a, Hspb7, Ndufa2, Pcbp2, Ndufv3, Hspb6, Lclat1, Rpl3l, Epn1, Ndufa7, Nkx2-5, Xirp1, Fh1, Slc16a1,
Gstp1, Fkbp8, Lamp1, 1200016E24RIK, GM20309, Uba52, Cdc34, Ube3b, Rpl37rt, Hsp90ab1, Pde4dip, Bsg, Dctn2, Fau, Eci2, Pygb, Rpl39, Rpl36, Myot, Pcbp1, Myoz2, Capns1, Pdk2, Ybx1, Pakap,
Eif3f, Alpk2, Bri3, Efnb3, Mtus2, Tacc2, Cox17, 3930401B19Rik, Tnni3, Acads, Mdh2, Csnk2b, Gatd3a, Adprhl1, Cmya5, Rpl22, Nnt, Hipk3, Kdelr1, Naca, Tinagl1, Acot13, Crat, Hk2, Dnajb2,
Asb2, Fth1, Atp1a2, 1200015M12Rik, Pfn1, Rps27rt, Bckdha, Myo18a, Coq9, Ctbp1, Bag3, Atp5po, Ndufs6, Uqcrc1, Sgca, Coq8a, Pink1, Acadl, Tnnt2, Pfkm, Gm10268, Chchd10, Pgam2, Rpl28, Kiz,
Slc25a20, Adipor1, Bag1, Mybpc3, Pltp, Acot2, Myl2, Ccni, Rplp2, Aco2, Hspb8, Hspa5, Dennd5a, Iigp1, Gm16374, Tecr, Sptbn1, Fhod3, Sord, Eci1, Lamb2, Myom2, Hspa8, Kcnk3, Ehd4,
Hrc, Coro6
